# PLK4 knockdown 96h MCF7

Organism: Homo sapiens
Source: Enrichr library L1000 Kinase and GPCR Perturbations
Set type: genes differentially expressed after knockdown, knockout, mutation or overexpression of the named gene
Resource: https://clue.io/

Up-regulated or higher (300):
AAGAB, ABCA6, ABHD4, ACOT11, ACTR5, ADCY7, ADD1, AFF3, AGAP2, AKAP10, ALDH6A1, ALX4, AMELX, ANAPC2, ANP32A, APOBEC3F, ARFGEF2, ARFIP1, ARFRP1, ARHGAP4, ARHGEF3, ARNT, ASMTL-AS1, ATF6B, AVPR1A,
AVPR1B, BCAP29, BPNT1, BTNL3, C11ORF48, C3orf36, CA5A, CACNA1B, CBARP, CBFA2T3, CCAR2, CCDC40, CCR6, CD300A, CDK7, CEP164, CEP350, CERS2, CFL1, CHPF, CHRNA4, CLN5, CLN8, CMTR1, CNGB1,
COL13A1, COL2A1, COL8A2, COX10, CUTA, CYB5R3, CYP17A1, CYTH1, DCTN4, DDB1, DGKQ, DHRS7B, DHX29, DNAH9, DNAJC28, DNAJC4, DNAJC7, DUX4L8, E2F3, EEF1G, EGLN1, EMX1, EN1, EXOC5, EXOSC1,
F2RL3, FAAP100, FAM106A, FAM120A, FAM182A, FAM193A, FAM215A, FAM8A1, FGF8, FKBP10, FLAD1, FOXB1, FOXH1, FOXP3, FRMPD1, FRYL, FSCN2, GAK, GAMT, GATAD1, GJA9, GMFG, GPATCH8, GRAP, GRIP1,
GRTP1, H2AC15, HCRTR1, HDAC3, HDLBP, HEPH, HES2, HIGD1B, HOXA6, HOXD12, HS3ST3B1, IDUA, IRGC, ITGAM, IVD, KCNG2, KCNH6, KCNV1, KIF25, KLF12, KLF3-AS1, KLHDC10, KLHL22, KLK15, KMT2D,
KRABD4, LCMT2, LDLRAD4, LIN7A, LINC03124, LLPH, LMX1B, LOC100130741, LOC400084, LOC646934, LRRC3, LY6G6E, LYRM9, MAGIX, MAP2K5, MAU2, MBD1, MCM3AP, MCTP1, MIA2, MIP, MLLT1, MLST8, MMP27, MPV17,
MRPL16, MRPL20, MRPS11, MYCNOS, MYEF2, MYH3, NACA2, NAG18, NBR2, NDUFA2, NDUFB7, NECAB2, NECAB3, NEURL1, NEUROG2, NFIC, NFS1, NFX1, NME3, NOP14-AS1, NPAS3, NPDC1, NPEPL1, NPY6RP, NUCB2,
NUDT2, OMD, OMP, PAGR1, PAOX, PBOV1, PCDHA6, PCDHGA11, PCSK2, PDHB, PDHX, PDPR, PGGT1B, PGK2, PHC3, PHF21A, PICALM, PILRA, PIWIL2, PLAAT3, PPEF2, PPP4R2, PREB, PRLR, PSMD9,
RAB35, RAB40AL, RAD17, RBBP9, REPS1, RERGL, RFX1, RPL23A, RPL24, RPL27, RPL30, RPL32, RPL35A, RPL41, RPL7, RPS13, RPS15, RPS18, RPS4X, RPS7, RSPH6A, RUFY1, SCML1, SDHD, SDR39U1,
SEPTIN4, SGCA, SH3PXD2A, SIK3, SIL1, SIX5, SLC22A7, SLC24A1, SLC26A4, SLC2A9, SLC36A1, SLC38A10, SLC38A12, SLC49A3, SLC4A1AP, SMC5, SMIM14, SMIM7, SNAPC5, SNCA, SNHG32, SNRNP27, SNTG2, SNX1, SP3P,
SPAM1, SPP1, SPPL2B, SQOR, SSTR5, STYXL1, SUPT7L, SYNGR4, SZT2, TAS2R9, TCAF1, TCF12, TEX28, TFB1M, TLX3, TMEM147, TMEM184C, TMEM222, TPT1, TRABD, TRAPPC2L, TRBV10-2, TRIM15, TRMT1, TRPC6,
TTC12, UBC, UCP1, UNC119, UTP14A, VAX2, VCX2, VPS53, VSIG4, WASF3, WDR55, WNK1, WNT16, XYLB, ZBTB7A, ZBTB7B, ZDHHC17, ZFHX2, ZNF157, ZNF16, ZNF224, ZNF274, ZNF33B, ZNF510, ZNF76

Down-regulated or lower (300):
ADA, ADAM20, ADAM22, ADAM29, ADAM30, ADCY10, ADCY3, ADD2, ADRB2, AIRE, AKAP5, AKAP6, AKAP7, ALOX12, ALS2CL, APPBP2, ASF1B, ASIC1, ASIC2, BFSP2, BRCA2, BRS3, BRSK2, BUB1, BYSL,
C1orf159, C1orf174, CACNB3, CAMK2A, CAMK2G, CARM1, CBFB, CCDC198, CD6, CDC25A, CDC6, CDCA3, CDK2, CENPO, CEP250, CEP55, CHAF1A, CHD9, CHRDL1, CHST3, CNMD, CNOT1, COA1, COL9A1, CRNKL1,
CSTF2, CTDSPL, CXCR6, CYP1A2, CYP2D6, DARS2, DDIT3, DEFB1, DENND4B, DESI2, DGCR5, DGCR8, DGKI, DHFR, DHRS3, DHRS7, DMC1, DMPK, DNTT, DOC2A, DOHH, DPYSL4, DSCC1, DUSP26, DUSP3,
EDA, ELK4, ENAH, EPB41L3, EPHA1, EPO, ERCC6L, FAM153A, FANCA, FASLG, FBXO22, FERMT1, FEV, FOSL1, FOXN1, FOXRED2, FSTL4, FZR1, GABARAPL3, GFM1, GGA2, GINS3, GIT2, GLE1, GLP2R,
GP6, GPATCH4, GPR153, GPR21, GPSM2, GRIK3, GTSE1, H2BC13, H4C4, HJURP, HLA-DOA, HMGA2, HNRNPA3, HOXC11, HOXD10, HPS4, HSD17B1, HSD3B1, IFT22, IL15, INTS7, IPPK, JADE1, KANSL3, KCNA6,
KCNE1, KCNK5, KIF11, KIF15, KIF4A, KIF5A, KLHL21, KNOP1, KRT35, KYAT1, L2HGDH, LARGE1, LIMS2, LOC100507284, LOC157627, LRCH1, LTBP3, LY6G6D, MASP1, MAST1, MATK, MBD3, MBOAT7, MCM10, MCM3AP-AS1,
MCMBP, MEAK7, MEIS3P1, METTL2B, MEX3D, MGC2889, MINK1, MIR600HG, MUC3A, MVB12B, MYBBP1A, MYO9B, NACAD, NCAPH2, NEDD9, NEK2, NF1, NFE2L2, NHERF4, NOL4, NOL9, NR2C1, NTS, NUDT7, NUP62CL,
NUP85, OPCML, OR2S2, PACSIN3, PAK3, PCID2, PCM1, PDIA6, PFAS, PGRMC1, PHF7, PHLDA1, PIP5K1C, PLA2G2D, PLAU, PLD1, PLEKHA1, PLEKHG6, PLEKHM2, POLA1, POLA2, POLD1, POLR2D, POU3F3, PPP2R3C,
PRKAB1, PRKCA, PRKCH, PRPS1L1, PRRC2B, PRRG4, PRSS3, PSMC3IP, PSRC1, PTAFR, PTPN22, PTPRN, PUM2, RABIF, RAD51, RAD54B, RBMY2FP, RBX1, RCE1, RFC5, RFPL2, RFWD3, RHBDF2, RHBDL1, RNF216,
RNF24, RPP30, RPRD2, RPS19, RRBP1, RTL10, RUNDC3A, S100A13, S100G, SAA3P, SERPING1, SGTA, SIGLEC8, SIX6, SLC19A4P, SLC52A1, SLC52A2, SLC5A2, SLC66A1, SLC6A2, SLC9A8, SMARCC1, SMARCD2, SMOX, SMUG1,
SNTB2, SOD1, SPAG5, SSTR4, STIP1, STMN1, STMN4, SUMO1, SVIL, SYN1, TAGLN3, TAPBP, TAS2R4, TAS2R7, TBC1D13, TBC1D31, TELO2, TFIP11, TIMELESS, TK1, TMEM106C, TMEM156, TNFRSF9, TRAIP, TRGV5,
TRIB2, TRIM24, TUBB6, TUG1, TYMS, TYW2, UBE2C, ULK1, URB1, URGCP, USP21, VAMP7, WDR4, YBX1, YBX2, YIF1B, YY2, ZFC3H1, ZNF286A, ZNF3, ZNF324, ZNF37BP, ZNF480, ZNF646, ZSWIM1
